CPC006 A549 6H-BRD-K89692698-160.0
Homo sapiens, Enrichr library LINCS L1000 Chem Pert

Set type: genes differentially expressed after treatment with a drug or compound
Resource: https://clue.io/

Up-regulated or higher (49):
- NOTCH1 (notch receptor 1)
- ZXDB (zinc finger X-linked duplicated B)
- TRIM13 (tripartite motif containing 13)
- GCAT (glycine C-acetyltransferase)
- BIRC2 (baculoviral IAP repeat containing 2)
- ATP8A1 (ATPase phospholipid transporting 8A1)
- HLA-DRA (major histocompatibility complex, class II, DR alpha)
- BHLHE40 (basic helix-loop-helix family member e40)
- DMWD (DM1 locus, WD repeat containing)
- ABAT (4-aminobutyrate aminotransferase)
- ADCY2 (adenylate cyclase 2)
- ARHGEF3 (Rho guanine nucleotide exchange factor 3)
- ASB4 (ankyrin repeat and SOCS box containing 4)
- EGOT (eosinophil granule ontogeny transcript)
- ASCL1 (achaete-scute family bHLH transcription factor 1)
- ARIH1 (ariadne RBR E3 ubiquitin protein ligase 1)
- C5 (complement C5)
- GTF2H3 (general transcription factor IIH subunit 3)
- DPT (dermatopontin)
- SLC14A2 (solute carrier family 14 member 2)
- CDC14B (cell division cycle 14B)
- ATF4 (activating transcription factor 4)
- IL17RC (interleukin 17 receptor C)
- COCH (cochlin)
- C2CD5 (C2 calcium dependent domain containing 5)
- ZXDC (ZXD family zinc finger C)
- CYP51A1 (cytochrome P450 family 51 subfamily A member 1)
- BTF3P11 (basic transcription factor 3 pseudogene 11)
- TMEM230 (transmembrane protein 230)
- AVP (arginine vasopressin)
- CLDN15 (claudin 15)
- CDH3 (cadherin 3)
- ADH5 (alcohol dehydrogenase 5 (class III), chi polypeptide)
- APOC4 (apolipoprotein C4)
- CEP85 (centrosomal protein 85)
- CEP72 (centrosomal protein 72)
- ENPP1 (ectonucleotide pyrophosphatase/phosphodiesterase 1)
- ZWINT (ZW10 interacting kinetochore protein)
- MARS1 (methionyl-tRNA synthetase 1)
- APBA1 (amyloid beta precursor protein binding family A member 1)
- BMP10 (bone morphogenetic protein 10)
- COPZ1 (coat protein complex I subunit zeta 1)
- KIAA0753 (KIAA0753)
- HLF (HLF transcription factor, PAR bZIP family member)
- B9D2 (B9 domain containing 2)
- APC2 (APC regulator of Wnt signaling pathway 2)
- DHX38 (DEAH-box helicase 38)
- MNAT1 (MNAT1 component of CDK activating kinase)
- PPARG (peroxisome proliferator activated receptor gamma)

Down-regulated or lower (20):
- HADHA (hydroxyacyl-CoA dehydrogenase trifunctional multienzyme complex subunit alpha)
- CENPC (centromere protein C)
- LMX1B (LIM homeobox transcription factor 1 beta)
- LILRB3 (leukocyte immunoglobulin like receptor B3)
- IGFBP1 (insulin like growth factor binding protein 1)
- DRD1 (dopamine receptor D1)
- INPP5D (inositol polyphosphate-5-phosphatase D)
- LINC00472 (long independently transcribed non-coding RNA 472)
- CD320 (CD320 molecule)
- GP2 (glycoprotein 2)
- WDTC1 (WD and tetratricopeptide repeats 1)
- DMAC2 (distal membrane arm assembly component 2)
- APOA1 (apolipoprotein A1)
- EML3 (EMAP like 3)
- MBD3 (methyl-CpG binding domain protein 3)
- AOX1 (aldehyde oxidase 1)
- ARF6 (ARF GTPase 6)
- IRF5 (interferon regulatory factor 5)
- TMCO1 (transmembrane and coiled-coil domains 1)
- DKFZP434A062 (uncharacterized LOC26102)
